# doxycycline homo sapiens gpl570 gse21912 chdir

Organism: Homo sapiens
Source: Enrichr library Drug Perturbations from GEO 2014
Set type: genes differentially expressed after treatment with a drug or compound
Resource: http://www.ncbi.nlm.nih.gov/geo/

Up-regulated or higher (247):
UBC, SHC1, HLA-C, HMGB2, TENT5C, NDUFA13, NUCKS1, DDX5, RPS9, YWHAE, TRMT5, MRPS14, RSL24D1, COX8A, SMC4, BUB1, COX5B, MORF4L2, HSPD1, HACD3, SLC25A3, HSP90AA1, IMPDH2, MORF4L1, SELENOH,
MDH1, RPS6, HDLBP, IDH1, ACTB, SUMO2, CDCA7, RPL22, SHMT2, TXNDC5, EEF1B2, RAP1A, IRF2BP2, LDHB, TMEM14B, KDELR3, CBX4, SDF4, ATP6V1A, KARS1, PRR11, TPI1, PHLDA2, HERPUD1, SERBP1,
FTH1P5, CDV3, NDUFAB1, UBE2A, ANP32E, ARPC5, COXFA4, RPS13, NDUFS6, COX4I1, SNAPC5, GNAS, WDR82, LMNB1, COX7C, MTHFD2, HUWE1, SRPRB, APP, TFRC, MBNL1, PTMA, HTATIP2, ATP5MC3, THEMIS,
LIPA, HP1BP3, RPL10A, RPS10, MDH2, TNRC6B, PFN1, YWHAB, CCZ1B, TMA7, NBPF10, ARPC1B, EIF5, RPS25, SLC36A2, RPL13A, RBM3, HNRNPD, KPNB1, LOC653972, EIF4A2, NDUFV3, UHRF2, ARF1, SNORA64,
NDUFAF2, FAM89B, EIF2B3, USP7, H3P6, MRPS18B, NUTF2, TBL1XR1, ALYREF, UQCRC2, SEC61B, NDUFB5, VBP1, RAB3GAP1, LOC729998, OAZ1, PIM2, PSMB4, TIMM17A, RPN2, ACTG1, SUB1, SF3B1, RPL13AP5, MICU2,
EPRS1, CLIC4, YY1, UBE2B, ATRAID, HMGN1, YTHDC1, HNRNPH1, ARL6IP5, SNHG5, GNAI3, TPT1, MMADHC, PWP1, SET, COX7A2, ANP32A, LOC728026, GNB1, SPCS2, LPGAT1, STUB1, ATP5MC2, FOLR1, CREG1,
TMT1A, POP5, TMED9, MAF, PPP4C, RAD23B, ACLY, RPS20, UBE2E3, PSMD4, LMAN1, PPIB, EEF1G, DHX15, ATP5IF1, GSPT1, PSMC2, MALAT1, KPNA4, DARS1, NDUFC1, MCM6, LGALS1, DPM1, TCF4,
RPS3A, SSR4, ATP6AP2, EEF2, IST1, PHACTR1, HNRNPA1P10, PDHB, RPS15A, CAPZA1, RCN2, OST4, WAC, RPL41, PNRC2, ATP5F1C, CHCHD2, HMMR, NDUFS2, CXCR4, ATP5PB, HMGB1, PRR13, NDUFC2, SRGN,
EIF5A, RBBP7, CDIPT, DIPK1A, COX5A, SRSF7, ARPC3, PDHA1, CDK2AP1, LSS, NUDT21, IRAK1, SRRM1, PDCD10, ATP5PF, RPL7L1, ABHD3, PRPS1, NDUFB1, POU2AF1, HSPA8, HPRT1, MGST1, RPS7, MYL6,
RPL11, MCM2, MIB1, ALDH9A1, EEF1A1, SNRPD1, SERF2, COX7BP1, HNRNPL, COX20, IDI1, XPO1, PPT1, FAM120A, NEAT1, RPS4X, HLA-F, TFAP2D, IGK, SRP9, ACTR3, HMGN2

Down-regulated or lower (303):
NACA TUBA1B TCF3 RPL3 LOC643300 EIF4G2 TOMM70 SON CCDC47 PSMD11 POLR2C CDV3 RBM14 RPL9 NOP56 ZNF207 PRDX2 IGL RPLP0 STUB1 SNRPG RPL28 TOMM6 CCDC86 YME1L1
ZNF639 SCD LRRFIP1 ATP5MF MT-CO2 DHX36 RPLP2 SIGMAR1 UQCR10 VDAC1 BTF3 C19orf53 ARF6 RUVBL2 CLPTM1L ANP32E MYB CRA RPS2 RPL39 EIF4G1 CUTA COPZ1 AUP1 LTAP1
GDI2 POLR2F PDE12 CNDP2 CCT7 RSL24D1 GDE1 P4HB DDX39A VARS1 PDE4C DYNLL1 DNAJA1 CCT5 PYHIN1 GANAB FRG1 MRPL18 SH3BP5 CCT3 ATP5ME RPL32 IGSF10 SSR1 BAG1
CDC37 NDUFB7 RPS19 PEDS1-UBE2V1 IMP3 TRIR LDHA CFL1 RPL29 MALAT1 LRRC59 KARS1 MT2A C1QBP RPS4X UQCRFS1 H2AZ1 COPS5 GMDS SSRP1 SNRPA HMGB1 NSA2 HSPB1 VDAC2
CAD PVALB IGFBP3 FRMD3 GNPTAB EID1 RBM44 RPS15 RPL35A SLC38A5 HNRNPD RPL13 FTH1 POLE3 HSP90AA1 LOC100505937 SEM1 RPS18 MRPS15 NDUFB9 CACYBP CAPRIN1 OSTM1 RRM2 CWC27
PPIA GPI CAPZA1 CSDE1 SNU13 PFDN5 PSME3 ODC1 SLIRP RPS16 GHITM CLNS1A CCT8 SYNCRIP HNRNPA2B1 SEC61A1 NELFCD MSN FUBP3 UBXN2A PTBP1 FADD ALDOA TRIP13 HSP90AB1
USP45 PTMA AP2S1 ING3 MZB1 RO60 ACTR2 EIF1AX ZSCAN4 TXNDC15 DNAJB11 YWHAZ IGLC7 FN1 ACTG1 DDOST CYCS MTDH EZR RPL17 RPL4 NACA4P INTS13 GUK1 DUXAP9
HLA-G TOMM5 CBR3 CHPT1 ACLY ABCB10 RPS23 DR1 H3-3B DHX16 HLA-B EPRS1 DAD1 FAU ATP5PO FEN1 MSH3 NEDD8 PPP1CB CKLF POLR2K CASP3 CD9 SRP72 DDA1
JCHAIN SARAF BYSL ABLIM1 RPL34 S100A11 NUDC LBR RPL26 RPL23 PPP1CC DCAF6 RPS27 STT3B CNOT2 ATP5F1E MFSD1 RPL37A RPL22L1 ATF4 PSME2 HSPE1 NDUFV2 RPL7A TKT
PAICS BANF1 SRSF9 WTAP HSP90B1 HCG_39912 PRR11 PSMA4 UBB USP7 CENPU ERH RPS9 SPCS1 FLJ44790 SNORA14B YWHAB IARS1 TUBB NDUFS8 SLC43A3 SNRPF DKC1 RNF10 LAMTOR1
ACTB EIF3J TMSB4XP8 LOC402057 RAN ASXL3 MYH9 HSPA8 SPTBN1 MSMO1 SREK1IP1 RPL19 IGLL5 AK2 STIP1 RPL24 MYO3B RBIS GOLT1B SYNM CBX3 PRSS2 UBE2S NDUFB8 SPNS1
PSMD3 SSBP1 SRSF10 NAP1L1 MAP4 LCP1 NOMO3 IPO7 SF3B6 ABHD2 PSMG1 SERBP1 CTSB PPAN FTL CYAT1 LOC151579 LOC644879 MT-ND2 CANX LARP1 SCAF11 PRDX3 SURF4 PGK1
MRPL36 RPLP0-LIKE RPS11

Study: GSE21912
